Organism: Homo sapiens
Source: Enrichr library LINCS L1000 Chem Pert
Set type: genes differentially expressed after treatment with a drug or compound
Resource: https://clue.io/

Up-regulated or higher (170):
SMC1A, H2BC4, PRPF18, JPT2, PNP, PROS1, CHRNA4, UBQLN2, LMO4, ATP2B2, CCDC170, ARHGAP25, EDNRA, AKIRIN2-AS1, AKR1A1, TSC22D3, KCNK7, CTNND1, DSG2, BBS4, C1QA, BUB1, RAC2, DNAH2, KIF5B,
DR1, CDH10, EIF2B3, FAM149B1, PTK2B, LAMP5, CNPY4, MAP3K12, CITED2, COPZ1, APEH, CTTN, BAIAP2, ABHD6, DHRS9, CREB1, CLN5, FAM153A, DNAJC22, MTHFD2, CTDSPL, OR7C1, CARS2, CUL9, OXCT1,
FGF5, FDFT1, POU5F1P4, ARF4, CCL18, ATRAID, CYP3A43, SPDL1, GRN, DRAM1, CEP104, H3C11, ABHD2, PIGB, CD52, ENPP1, DTL, CDHR1, ASRGL1, APOO, EPHA3, AMACR, BCLAF1, KLHL21, KCNK1,
ARF6, CTSB, ADAM8, CAPZA2, KIRREL1, ACAD8, CNPY2, VIPAS39, CYLD, CLDN7, PECR, INTS3, CREBL2, EXTL2, BNIP3, TMEM59L, KCNF1, CHST3, SYNGR3, REG1CP, HLA-DRA, CD44, DNAJB4, FAIM, NQO2,
DMD, PPARG, APBB2, BAHCC1, CEP76, ARPP19, NUSAP1, ADAM17, CDC14B, FOXC2, ALMS1, STUM, ME2, ANXA11, ERLIN1, CRYGC, PPIL2, PLXDC1, RPN1, AIMP2, DCAF10, TAF1A, GLI2, CAPN10, RAD50,
CDK17, RFPL2, ALG12, HTR4, EIF5B, ARHGEF10, PLXNA1, DDT, CRYGB, FGF8, CPD, NUDT9, CSPG5, LDB2, GNL3LP1, HROB, KCNMA1, PLAAT2, ANKRA2, ABCA6, OR2W1, OTOF, IL4R, PSIP1, CACNA2D2,
EEF1D, ASIC2, BORCS6, AK2, MST1R, ARHGEF2, GMDS, HSPA13, CHST10, SH3BP5, BNIP2, BGN, AP1M2, HOMER2, CHMP1B, BHLHE40, CTBS, OGFOD1, CDC42EP4, ZNF443

Down-regulated or lower (157):
GABBR1, DUSP14, ST3GAL5, H1-10, TMEM109, CXCL2, KRT10, CDK4, DUSP3, GALE, GREM2, AP3B1, DCAKD, ADGRA2, FLAD1, CASKIN2, ATIC, ANKRD2, NUBP2, ALDH6A1, TOPBP1, FBRS, ADRB2, BFAR, WIPF2,
COPB2, GNAO1, ABCG1, CDHR5, FGF18, FMO6P, IGLV6-57, DPY19L1, BEAN1, ATF4, KIAA0894, DNAJA2, DNAJC9, FXYD3, LBR, AFF1, TNFRSF11B, OCEL1, BBLN, EPX, CLEC5A, ASTN1, CASP10, ACTB, GRB14,
CLTC, PGGHG, NRTN, EEF1D, ATP2A3, NRSN2, RAB31, CENPN, FASTKD1, ZNF451, FOLH1, GPC4, KIF14, GAR1, SYNE2, RALA, TRAPPC6A, PDE4DIP, ATP6V0E1, NR1H2, RPS6, TAOK2, GABBR2, B4GALT3, CACNG2,
ATXN2, GPR161, ADGRB3, BABAM2, DECR1, WIPI1, EDEM1, COMT, PPFIBP2, CAPN3, RTN3, CALCRL, FAM120A, AGFG2, GABPB1-IT1, CDC14B, ATP6V1D, ARHGAP35, DICER1, ZNF132, TRAM2, MFSD1, ETF1, GREM1, INPP4A,
GTF2E1, CD3G, PDGFRL, CUL5, DHX9, CLOCK, CNOT4, LSR, COCH, AKAP13, ANKRD12, KIR2DS2, BECN1, GINS3, ALDOC, GNAT1, LRRC41, WASF3, ADAM5, BBS10, GUF1, PIP4K2B, ANO10, GHR, NALF2,
GLCE, ARMH3, APOE, NRP1, MATCAP2, HK2, ERG28, CCT7, ACTN2, AMD1, MNAT1, BCL6, FST, IL1A, KRT12, GAP43, GRIN1, DTX3, COA1, ADGRG1, ERO1A, AKTIP, MAPK9, EFCAB14, PIP4K2A,
ACTL7A, CES3, SKP1, ANKRD13C-DT, RAB15, PPIA, FDPS

Set: CPC006 MCF7 24H-px12-30.0
